Gene set: CPC003 HA1E 6H-trap 101-10.0
Species: Homo sapiens
Database: Enrichr library LINCS L1000 Chem Pert
Set type: genes differentially expressed after treatment with a drug or compound
Resource: https://clue.io/

Up-regulated or higher (134):
COCH, KCND3, PODNL1, KERA, LGR4, TCF12, BAG3, JAG1, INHBE, COPS8, NFIB, IREB2, IL12A, COPS7B, CPD, HHLA1, ARHGEF4, IFT122, IGFALS, QPCT, ASAP2, OR10J1, CD24, PLXNB2, TJAP1,
TAF1A, ITCH, NPR1, HUNK, TG, KCNMA1, IL16, TBC1D1, PTMA, NRXN2, IL6ST, LMX1B, PPIA, POLR2I, CLCNKB, PRR16, ZNF83, DUSP11, NR4A1, PRNP, PPP1CA, MAPRE3, C2CD5, IGHM, BIRC5,
DBH, NPAT, HTR5A, TM4SF1, LETM1, PRPF18, PSEN1, PPIC, ADCY9, CEP76, CAPG, UBR7, CCND1, AFF1, ABCD3, LAPTM5, CYP2E1, MARS1, MOG, SIGLEC8, PATJ, CHRDL1, KRT31, ADSL, TMEM97,
PTN, IFNA14, B9D1, MEAK7, TCF3, IFNW1, ATP2A3, HTR3A, PSG3, ZNF821, ARSD, TXNRD1, SNAP25, PPFIBP2, LRTM1, MPZL1, ITPR1, PIP4K2A, TCP10L, STAMBP, GYG2, KNG1, GNB5, IDUA, CEP104,
HTR2C, OGT, WFDC8, CCND2, HUS1, IFT81, AMACR, COX7A2, BHLHE40, NOS2, CALY, ST8SIA3, PNP, NPTN, APEH, MTA1, SPICE1, HSPG2, DPF2, TAPBPL, MLEC, CDH3, CCDC30, DHX38, L1CAM,
SYNRG, PRR14L, ERBB3, PIP, PSMD10, NCR1, POU3F2, ENDOU, INTS9

Down-regulated or lower (63):
ABCF3, ABHD5, ABR, ADAMTS2, ADCY2, ALDH6A1, AP2S1, APBA1, ARHGAP15, ARPP19, ATF7IP, ATP4A, ATP9A, BCAT1, BCL2L1, BEND5, BFAR, BMP2K, BRD4, BUB1, CALM1, CD24, COQ8A, CPS1, CREBBP,
CREBZF, CRLF3, CYLD, CYP51A1, DBR1, DDR1, DEPDC1, DRAM1, EDDM3B, EDNRB, EGR1, EML3, ETV6, FAM163A, GDI2, GORASP2, GTF2E2, HAVCR1, HCG4B, HCN2, HEG1, HLF, HLTF, HTRA2, IDE,
KDELR2, LYN, MELK, NIPSNAP1, NTRK2, PRKAR1B, PSMB1, RAD9A, RASGRF1, RRN3, SLC2A6, TNFRSF4, TOP2A
